Dynein-dynactin Motor Complex In Axonal Transport In Neurons In HD CHDI119
Mus musculus, Enrichr library HDSigDB Mouse 2021

Set type: gene signatures collected for Huntington's disease research
Resource: https://www.hdinhd.org/

Genes (91):
- Ntf3 (neurotrophin 3)
- Vim (vimentin)
- Tubal3 (tubulin, alpha-like 3)
- Tuba4a (tubulin, alpha 4A)
- Tubb3 (tubulin, beta 3 class III)
- Dynlrb1 (dynein light chain roadblock-type 1)
- Cpe (carboxypeptidase E)
- Dctn2 (dynactin 2)
- Tubb4a (tubulin, beta 4A class IVA)
- Actr10 (ARP10 actin-related protein 10)
- Kpna3 (karyopherin subunit alpha 3)
- Kpnb1 (karyopherin subunit beta 1)
- Tuba8 (tubulin, alpha 8)
- Rab5a (RAB5A, member RAS oncogene family)
- Actr1b (ARP1 actin-related protein 1B, centractin beta)
- Dctn3 (dynactin 3)
- Rilp (Rab interacting lysosomal protein)
- Snapin (SNAP-associated protein)
- Dynll2 (dynein light chain LC8-type 2)
- Dync1i1 (dynein cytoplasmic 1 intermediate chain 1)
- Pafah1b1 (platelet-activating factor acetylhydrolase, isoform 1b, subunit 1)
- Nefm (neurofilament, medium polypeptide)
- Capzb (capping actin protein of muscle Z-line subunit beta)
- Dynll1 (dynein light chain LC8-type 1)
- Ntrk2 (neurotrophic tyrosine kinase, receptor, type 2)
- Dynlrb2 (dynein light chain roadblock-type 2)
- Klc2 (kinesin light chain 2)
- Dctn6 (dynactin 6)
- Gsk3b (glycogen synthase kinase 3 beta)
- Cdk5 (cyclin dependent kinase 5)
- Ntrk1 (neurotrophic tyrosine kinase, receptor, type 1)
- Kif5c (kinesin family member 5C)
- Csnk2a1 (casein kinase 2, alpha 1 polypeptide)
- Dync1i2 (dynein cytoplasmic 1 intermediate chain 2)
- Actr1a (ARP1 actin-related protein 1A, centractin alpha)
- Sort1 (sortilin 1)
- Csnk2b (casein kinase 2, beta polypeptide)
- Ndel1 (nudE neurodevelopment protein 1 like 1)
- Tmem108 (transmembrane protein 108)
- Kpna4 (karyopherin subunit alpha 4)
- Dync1h1 (dynein cytoplasmic 1 heavy chain 1)
- Kpna2 (karyopherin subunit alpha 2)
- Dync1li1 (dynein cytoplasmic 1 light intermediate chain 1)
- Akt2 (Akt serine/threonine kinase 2)
- Dst (dystonin)
- Tubb2a (tubulin, beta 2A class IIA)
- Tubb4b (tubulin, beta 4B class IVB)
- Tuba1b (tubulin, alpha 1B)
- Ngf (nerve growth factor)
- Klc1 (kinesin light chain 1)
- Capza1 (capping actin protein of muscle Z-line subunit alpha 1)
- Mapk8ip3 (mitogen-activated protein kinase 8 interacting protein 3)
- Mapk1 (mitogen-activated protein kinase 1)
- Mapre3 (microtubule-associated protein, RP/EB family, member 3)
- Actb (actin, beta)
- Capza2 (capping actin protein of muscle Z-line subunit alpha 2)
- Ubb (ubiquitin B)
- Dctn4 (dynactin 4)
- Kif5a (kinesin family member 5A)
- Tuba1a (tubulin, alpha 1A)
- Osbpl1a (oxysterol binding protein-like 1A)
- Dctn1 (dynactin 1)
- Dctn5 (dynactin 5)
- Tubb2b (tubulin, beta 2B class IIB)
- Htt (huntingtin)
- Tnpo1 (transportin 1)
- Capza3 (capping actin protein of muscle Z-line subunit alpha 3)
- Bdnf (brain derived neurotrophic factor)
- Kpna6 (karyopherin subunit alpha 6)
- Csnk2a2 (casein kinase 2, alpha prime polypeptide)
- Kif5b (kinesin family member 5B)
- Akt1 (Akt serine/threonine kinase 1)
- Tubb6 (tubulin, beta 6 class V)
- Ipo5 (importin 5)
- Mapre1 (microtubule-associated protein, RP/EB family, member 1)
- Dynlt3 (dynein light chain Tctex-type 3)
- Mapk10 (mitogen-activated protein kinase 10)
- Nde1 (nudE neurodevelopment protein 1)
- Dync1li2 (dynein, cytoplasmic 1 light intermediate chain 2)
- Hdac6 (histone deacetylase 6)
- Hap1 (huntingtin-associated protein 1)
- Ubc (ubiquitin C)
- Kpna1 (karyopherin subunit alpha 1)
- Ntrk3 (neurotrophic tyrosine kinase, receptor, type 3)
- Pclo (piccolo (presynaptic cytomatrix protein))
- Sptbn2 (spectrin beta, non-erythrocytic 2)
- Tuba1c (tubulin, alpha 1C)
- Tubb1 (tubulin, beta 1 class VI)
- Mapk3 (mitogen-activated protein kinase 3)
- Bsn (bassoon)
- Akt3 (Akt serine/threonine kinase 3)
